Organism: Homo sapiens
Source: Enrichr library RNAseq Automatic GEO Signatures Human
Set type: genes differentially expressed between conditions of a GEO RNA-seq study

Up-regulated or higher (250):
DDX60L, HELB, CXCL1, ERAP2, MAP3K14, CITED2, IFNB1, USP18, APOL2, NR2F1, ATP10A, ZFP36L2, SOD2, BMAL2, HELZ2, FUT4, PRR15, SPRED2, SPRY2, HERC6, STAT2, SAT1, HIP1R, MLKL, WHAMM,
FOS, PARP9, CYP1B1, NUAK2, HES4, IRF2, TRIM38, TAP1, IRAK2, RND1, PPP1R15A, RIGI, MORC3, XBP1, EHD4, IRF9, IFI35, CXCL2, KLF4, PPP1R18, TRIM26, PARP12, TENT5A, DTX3L, EIF2AK2,
EFNA1, DNAJB4, NT5C3A, JAK2, TRANK1, TTC39B, HRH2, CFB, BATF2, SLC71A1, ARRDC3, SQOR, HIVEP2, CASP7, SHFL, OTUD1, FZD4, STAT1, CDC42EP3, PRKD2, CEBPB, KLF6, LIF, BAMBI, PLAUR,
SERTAD1, AFAP1, B4GALT5, ENC1, TMEM165, EGR1, CAVIN2, TRIM25, GBP4, GADD45B, TIPARP, FST, PNP, CCL2, ETV3, OASL, CXCL10, TRIM14, NKX3-1, RIPK1, B2M, SAMD9, TNFSF15, JAG1, MCL1,
HERC5, IFIT3, CNP, TNFAIP2, PNRC1, OAS3, RBBP6, PTGS2, SAMD9L, C3, SP110, PSMB8, TNFSF9, RELA, HLA-E, WARS1, SOCS3, PML, TRAFD1, LAP3, SRSF7, PIK3AP1, TBX3, KLF10, DUSP4,
LIFR, HLA-C, CD38, IFNL3, FGA, PTGER4, SNPH, MXD1, PLEKHA4, BCL3, TNIP1, ZNF316, ETV6, CXCL8, ANKRD33B, NLRC5, IGFBP6, MYC, IFIT1, OAS2, SLC12A7, C21orf91, RCAN1, IFIH1, SDC4,
CMPK2, NFKBIA, PRDM1, DDX60, GBP1, B3GNT2, NR4A1, VPS37B, ICAM1, ZFP36, TRIM21, NFKB1, BCL6, PPA1, NFKBIZ, ISG20, RELB, CEBPD, USP43, BHLHE40, IFIT5, TDRD7, MDGA1, CEACAM1, SIX1,
RCOR1, PMAIP1, IFNL2, CDC42EP4, MX1, CDC37L1, UBE2L6, DUSP8, IFIT2, PLSCR1, USP42, PNPT1, PATL1, NCOA7, HAPLN3, IRF1, CCNL1, DUSP1, OGFR, ZC3HAV1, SERPINB9, SOX13, SP100, ETS2, ANGPTL4,
NFKBIE, CCL5, SAMHD1, ADAR, PARP14, IFI6, BIRC3, MAFF, SLC25A25, ZNFX1, APOL6, ZNF503, CXCL3, TNFAIP3, NAMPT, JUN, ZEB2, APOL1, RIPK2, BBC3, DNAJA1, RNF19B, EDN1, MYD88, FOSL2,
IFI16, HLA-B, CHD2, IRF7, HIPK3, DCP1A, DUSP5, ISG15, CSRNP1, KLF2, OAS1, HLA-A, CSF1, IER2, JUNB, MAP3K8, FGD6, IFNL4, TGM2, PPM1K, RAB8B, ITPRIP, ATF3, LDLR, NOCT

Down-regulated or lower (250):
PTGR3, MON1B, KPNA2, KNSTRN, ZNF469, SKP2, AKR1C3, RBM12, AR, CBX2, RBL2, SLITRK6, ESPL1, MXD3, PKDCC, MMP24, GLG1, LONRF2, ALG10B, GCNT3, SMAD6, CELSR2, CELSR1, SON, PIF1,
ZNF12, TLN1, ACCS, GXYLT1, CAMKK1, FRAS1, WDR6, AKR1C1, KIF1B, LBH, SPTAN1, ZNF512B, ADCY6, LENG8, SLC5A3, NSD1, UNKL, PYGO2, SACS, AKR1C2, PLCXD1, ABHD15, SLC35E2B, ANKRD36, PPP1R3C,
DDX11, E2F2, IGF2R, ANKRD50, SNX33, SLC7A5, GTF2IP1, CHML, KMT5C, ALDH3A2, PAQR4, FCGBP, KCTD7, FLNA, GPAT3, H3C1, LRP1, MYH9, ASPM, IQGAP3, NINL, AHNAK2, C21orf58, C2orf72, INHBB,
PNISR, NEIL3, ZNF33B, CENPA, ABCB6, PRKDC, RHOBTB1, EGLN2, RXRA, PFKFB3, CDCA7, NEURL1B, RBM14, ZNF84, HILPDA, HYLS1, MSH6, TRIM16, TBC1D2B, NPY4R, RNF19A, MOGS, TMEM115, SLC40A1, BCL9L,
RNF26, FZD7, LAMB2, ZC3HAV1L, LAMA5, FZD3, ACSS1, CDCA3, ZNF260, JPT2, MED22, CHPF2, C11orf68, CNNM1, SLC11A2, SMAD5, STAG3, BUB1B, CAD, CENPI, BIRC6, NCOA3, ERMP1, AOPEP, FAM219B,
DENND11, PROSER3, SOX12, ANKRD52, CREBZF, NACC2, LRRC37A4P, H2AC11, TP53INP1, MAT2A, MYEOV, OSGIN1, CLDN2, ABI2, CPLX2, KHDC4, NAA40, PDXK, GATD1, H1-5, RCCD1, MAVS, CXXC5, NDST1, LARP1,
ZNF33A, LFNG, ETAA1, PIP4K2B, SORL1, LRP6, KANK2, RSAD1, NSUN5P1, HJURP, PLEC, H2BC21, KIAA0232, TOP2A, TIGD2, ST6GAL2, CIRBP, CBX6, SRSF5, ZRANB2, KLHL21, CASTOR3P, MARVELD1, MIR1915HG, UBQLN2,
ARID3A, DDX17, OGT, CCDC9B, H4C16, ZKSCAN8, ZBTB4, ZFC3H1, GLIS2, SLC46A1, ZNF248, GCN1, IRF2BP2, CCNF, ZBTB25, GPRIN2, GATC, VMP1, ZNF780B, CYP24A1, MLXIP, PGPEP1, ATF7IP, ZNF605, ID2,
ATXN7L3B, PREPL, SYNPO, BSDC1, PCED1B, LMNB1, UBL4A, CNOT12, ZNF652, STK35, SLC16A5, RNF43, ZFP62, ANXA8, H3C13, JRK, WDCP, SPIN3, ZBED6, RTL10, CENPO, LAMC1, TLR6, RCC1L, MTR,
STEAP2, H6PD, MTCL2, H3C3, DOCK5, SNRNP200, AMIGO2, TGFBR2, TARDBP, GPRC5C, FZD2, PSAT1, PCDH9, ZNF514, KLF13, HSPG2, BRCA1, AHNAK, CIT, TBX18, KIF14, CENPF, ARHGEF39, PNRC2, PDK4

Gene list: Non-Structural Ns1 Localization Anatagonism GSE156060 1
Study: GSE156060
